Bmscs Irx5 Osteoblastogenesis Post GSE117643 1
Mus musculus, Enrichr library RNAseq Automatic GEO Signatures Mouse

Study: GSE117643
Set type: genes differentially expressed between conditions of a GEO RNA-seq study

Up-regulated or higher (250):
Ifi211, Atp8b4, Id2, Ifi204, Abcg1, Phf11d, GM14548, Siglece, Fam107b, Ccl7, Ebi3, Rilpl2, Erap1, Asb2, Acp5, Trim14, Snx10, Shtn1, Cd300ld3, Oas1g, Prkcb, Tdrd7, Rnf128, Cd72, Zc3hav1,
Lst1, Ifih1, P2rx4, Mx1, Casp4, Pira2, AI607873, Ceacam1, Lilrb4a, Parp9, Pnpt1, Tor3a, Apobr, Fbrsl1, Fgl2, Psmb8, Lair1, Oas1b, Usp18, Cmtr1, Daam1, Irgm2, Lancl3, Dock2, Irf9,
Kcnab2, Parp14, Parp10, Man1a, Cd55, Pik3ap1, Pfkfb3, Lmo4, Galnt7, Cyfip2, Serpina3g, Ly9, Zcchc2, Ogfr, Lrrc25, Ifi35, Zc3h12a, Il2ra, Slc15a3, Plcg2, Fyb1, Sdcbp, Kcnn4, Oas2, Cd53,
Oasl2, Atp6v1b2, C5ar1, Cmpk2, Dram2, Kif3c, Ptpn7, Csmd1, Cd300ld, Sirpa, Hmga1, Phf11a, Nadk, Rnf213, Rnf149, Tmem134, Jade2, Por, Gbp2, Irf7, Raver2, Casp1, Atp6ap2, Ikbke, Slamf7,
Tle4, Rasgef1b, Cdk18, Xylt2, C3ar1, Clec4d, Slc11a2, Clec2d, Parp12, Xaf1, Itgal, Sh3bp5, Bst2, Tagln2, Ripk2, Rac2, Syk, Tuba1c, Serp1, Slc13a3, Ppfibp2, Gm12250, Atp6v1c1, Ahsa1, Acot7,
Fgd6, Gvin1, Tnip1, Adam8, Cd52, Galnt6, Adar, Gvin2, Nfkbiz, Fth1, Neurl3, Slc2a6, Rsad2, Gbp6, Cfb, Helz2, Dhx58, Slfn8, Marco, Tmsb4x, Trim25, Hp, Irak3, Radx, Cd37,
Samd9l, Tmem171, Il2rg, Herc6, Cstb, Capg, Nceh1, Sp100, Stap1, Tgm2, Aif1, Cxcl9, Ptprm, Adgre1, Vwa8, Glrx, Galns, Rtl5, Anxa4, Trappc2, Dcp2, C3, Tnfrsf1b, Saa3, Rapgef5,
Ttc21a, Isg15, Sez6l2, Rtp4, Cd5l, Stat1, Tank, Afp, Slc31a2, Mx2, Oas1a, Ifit3, Cd180, Trim30a, Dtx3l, Arhgap21, Sh3bgrl2, Gvin4, Naip2, Rnf114, Clec4a1, Ifitm3, Slfn2, Ifi47, Pik3r5,
Slc25a10, RP23-145I16.3, Necap1, Myo1e, Pou2f2, Serpina3f, Atf3, Osbpl8, Prdx1, Igtp, Ifit1, Mcoln2, Slfn10, Usp25, Sik1, Cox5a, Psme2, Tspo, Pilrb2, St18, Gla, Jun, Eif2ak2, Sh2d3c, Lilrb4b,
Gbp3, Flvcr1, Tmtc4, Cndp2, Psen2, Iigp1, Cfp, Blnk, Rnf141, Znfx1, Kng1, Myrf, Smpdl3a, Adgrg6, Fpr1, Ets2, Ccl9, Ccl3, Zbp1, Ptgir, Plscr1, Sod2, Rigi, Pilra, Trpm2

Down-regulated or lower (250):
Dysf, Scn3a, Stmn2, Tnn, Atp2b4, Myh15, Rgs17, Glul, Prr7, H2-DMa, Boc, Fam180a, Bcar3, Sncaip, Foxo1, Snx7, Adamts18, St6gal1, Chp2, Lrp4, Ackr3, Gpr34, St8sia2, Arvcf, Cobll1,
Arhgef19, Trpv4, Dab2, Cyp27a1, Man1c1, Sh3pxd2a, Porcn, Dap, Per3, Pdgfa, P2ry13, Rpgrip1l, Sh3bp5l, Crip2, Papss2, Plaat1, Fn1, Glis1, Clasp2, Adcy3, Zim1, Farp2, Inf2, Stard8, Unc5c,
Tfec, Spata13, Col4a5, Trf, Cables1, Ibsp, Asb10, Gpr160, Nherf2, Clec11a, Megf6, P2ry12, F13a1, Tnfrsf19, Mrc1, Septin5, Scrn1, Mgl2, Clec10a, Pf4, Cdh2, Rarres1, Peli2, Magee1, Golim4,
Fgfr3, Tfr2, Stab1, Arhgap19, Mgll, Dlx6, St8sia4, C1qtnf1, C1qtnf5, Cdc16, Fmod, Slc22a17, Sec16b, Col15a1, Ccdc9b, Col8a2, Cd109, Hpgd, Ighm, Ntn4, Hebp1, Unc5b, Serinc5, Chn2, Lrp6,
Arnt2, Scg2, Abcg3, Fhod1, Mpzl1, Nebl, Slit1, Mex3b, Slit3, Apoe, H1f0, Eef2k, Cryab, Vdr, Hspa2, Ldlrad4, Ahr, Epor, Itgbl1, Fgfr2, Zfp862-ps, Pald1, B3gnt9, Gas1, Map1b,
Marveld1, Tgfbi, Bin1, Spock2, Gprc5c, Fam114a1, Rasgrp3, Ccdc74a, Ltc4s, Plagl1, Cd163, Abcd2, Dnajb14, Sox8, Tmem37, Sema4f, Galnt1, Ctdspl, Tgfbr1, Cacna1g, Dcn, Smad6, Sipa1l3, S100b, Mef2c,
Ndnf, Actn3, Cdh13, Cracr2b, Shank1, Nphp3, Fat3, Smim1, Camk4, Slitrk6, Sgms2, Fcgr2b, Ildr2, Plekhg4, Nell2, Snta1, Col6a3, Rap1gap, Sp7, Lrrc1, Olfm1, Ca8, Mid2, Igf1, Ivns1abp,
Csf1r, Efna3, Ebp, Pxdc1, Mical2, Plekhg5, Cxxc5, Ccn4, Angpt4, Gpr183, Inpp5a, Eml1, Tmem64, Rgs10, Kcnh2, Kifc3, Lyl1, Lum, Cd9, Pth1r, Nrbp2, Hip1, Inka2, Ccdc80, Col1a2,
Epb41l2, Greb1, Pcsk6, Slc26a11, Prrx2, Mest, Cyp26b1, Paox, Kazn, Zfp385b, Id3, Dusp6, Slc30a4, Gpc1, Zfp9, Lipi, Epha3, Mtus1, Col1a1, H2aj, Gucy1b1, Asgr2, Wnt9a, Tnc, Cst3,
Ripor2, Tpst2, Rpl39l, Lgals2, Tom1l2, Tbx2, Pdk4, Gab1, Colq, Fam234b, Slco2b1, Sema6d, Eif2ak3, Col11a1, Snai1, Sorcs2, Rnf144b, Myo1d, Epha2, Tmem119, Uggt2, N4bp3, Adamts10, Rhbdf1, Cyp39a1
